Betamethasone dipropionate_H4
Homo sapiens, Harmonizome dataset Tahoe Therapeutics Tahoe 100M Perturbation Atlas

Betamethasone dipropionate perturbation in H4 cell line (Tahoe Therapeutics)

Set type: drug perturbation
Association: gene-drug perturbation associations by differential expression of gene following drug perturbation
Measurement: gene expression by RNA-seq

Increased expression (100):
- TNS3 (tensin 3)
- HIPK2 (homeodomain interacting protein kinase 2)
- COL6A3 (collagen type VI alpha 3 chain)
- FNDC3B (fibronectin type III domain containing 3B)
- FTH1 (ferritin heavy chain 1)
- NAMPT (nicotinamide phosphoribosyltransferase)
- GLIS3 (GLIS family zinc finger 3)
- LOX (lysyl oxidase)
- RTN4 (reticulon 4)
- MDM2 (MDM2 proto-oncogene)
- FN1 (fibronectin 1)
- SLC7A2 (solute carrier family 7 member 2)
- HSP90AB1 (heat shock protein 90 alpha family class B member 1)
- ERRFI1 (ERBB receptor feedback inhibitor 1)
- HIF1A (hypoxia inducible factor 1 subunit alpha)
- RBMS3 (RNA binding motif single stranded interacting protein 3)
- AKAP12 (A-kinase anchoring protein 12)
- TSC22D3 (TSC22 domain family member 3)
- TXNIP (thioredoxin interacting protein)
- MSN (moesin)
- FAM13A (family with sequence similarity 13 member A)
- PCNX1 (pecanex 1)
- LAMB1 (laminin subunit beta 1)
- ANKRD11 (ankyrin repeat domain 11)
- MBNL1 (muscleblind like splicing regulator 1)
- PHF21A (PHD finger protein 21A)
- TUT4 (terminal uridylyl transferase 4)
- ZMYND8 (zinc finger MYND-type containing 8)
- PACSIN2 (protein kinase C and casein kinase substrate in neurons 2)
- AVL9 (AVL9 cell migration associated)
- DNER (delta/notch like EGF repeat containing)
- PTPN12 (protein tyrosine phosphatase non-receptor type 12)
- ANKRD17 (ankyrin repeat domain 17)
- JAK1 (Janus kinase 1)
- SBF2 (SET binding factor 2)
- SOD2 (superoxide dismutase 2)
- MAML2 (mastermind like transcriptional coactivator 2)
- MT2A (metallothionein 2A)
- PABPC1 (poly(A) binding protein cytoplasmic 1)
- FKBP5 (FKBP prolyl isomerase 5)
- NAV2 (neuron navigator 2)
- NPM1 (nucleophosmin 1)
- MBOAT2 (membrane bound glycerophospholipid O-acyltransferase 2)
- HIP1 (huntingtin interacting protein 1)
- LPP (LIM domain containing preferred translocation partner in lipoma)
- LDHA (lactate dehydrogenase A)
- USP47 (ubiquitin specific peptidase 47)
- ABLIM3 (actin binding LIM protein family member 3)
- SLC38A1 (solute carrier family 38 member 1)
- RERE (arginine-glutamic acid dipeptide repeats)
- DHX36 (DEAH-box helicase 36)
- OGA (O-GlcNAcase)
- SSBP2 (single stranded DNA binding protein 2)
- SNX13 (sorting nexin 13)
- ZBTB38 (zinc finger and BTB domain containing 38)
- NR3C1 (nuclear receptor subfamily 3 group C member 1)
- SETD5 (SET domain containing 5)
- STK17B (serine/threonine kinase 17b)
- SH3RF3 (SH3 domain containing ring finger 3)
- COG5 (component of oligomeric golgi complex 5)
- TMEM87A (transmembrane protein 87A)
- PRELID2 (PRELI domain containing 2)
- PTPN1 (protein tyrosine phosphatase non-receptor type 1)
- B4GALT1 (beta-1,4-galactosyltransferase 1)
- PTPRJ (protein tyrosine phosphatase receptor type J)
- ZFHX3 (zinc finger homeobox 3)
- AHNAK (AHNAK nucleoprotein)
- ANKRD28 (ankyrin repeat domain 28)
- TOP1 (DNA topoisomerase I)
- CLASP1 (cytoplasmic linker associated protein 1)
- RUNX2 (RUNX family transcription factor 2)
- PKM (pyruvate kinase M1/2)
- PDZD2 (PDZ domain containing 2)
- UGP2 (UDP-glucose pyrophosphorylase 2)
- RASA2 (RAS p21 protein activator 2)
- TPM3 (tropomyosin 3)
- MYOF (myoferlin)
- AKAP13 (A-kinase anchoring protein 13)
- ZFP36L1 (ZFP36 like 1 zinc finger CCCH-type)
- TNIP1 (TNFAIP3 interacting protein 1)
- ANKRD12 (ankyrin repeat domain 12)
- KLF7 (KLF transcription factor 7)
- CCNL1 (cyclin L1)
- ALCAM (activated leukocyte cell adhesion molecule)
- TM9SF3 (transmembrane 9 superfamily member 3)
- SPRED1 (sprouty related EVH1 domain containing 1)
- ELF2 (E74 like ETS transcription factor 2)
- ANXA2 (annexin A2)
- FOXJ3 (forkhead box J3)
- CD109 (CD109 molecule)
- RBMS1 (RNA binding motif single stranded interacting protein 1)
- NNMT (nicotinamide N-methyltransferase)
- MAN2A1 (mannosidase alpha class 2A member 1)
- RNF220 (ring finger protein 220)
- YWHAZ (tyrosine 3-monooxygenase/tryptophan 5-monooxygenase activation protein zeta)
- ELL2 (elongation factor for RNA polymerase II 2)
- HSPA8 (heat shock protein family A (Hsp70) member 8)
- IMMP2L (inner mitochondrial membrane peptidase subunit 2)
- BIRC3 (baculoviral IAP repeat containing 3)
- SLC39A14 (solute carrier family 39 member 14)

Decreased expression (100):
IGFBP3, HSPA5, GAPDH, FTL, ZC3HAV1, TMSB10, NALF1, EXT1, SEMA5A, IGFBP5, PDE4D, PTMA, GRB10, CXCL8, SEMA3A, HSP90B1, DST, ASPH, HDAC9, DTNA, TIMP3, B2M, RPLP1, RPL37A, RPL35A,
NDRG1, HYCC1, HLA-B, KCNQ5, IFIT2, PLOD2, BACE2, RPS19, TENT5A, MACF1, KYNU, BRIP1, KCNMA1, COL5A1, AGAP1, VIM, TPT1, PRSS23, RPL28, RIGI, LYPD6B, SQSTM1, P4HA1, GLCCI1, STC1,
PMAIP1, PTGS2, GNPDA1, OXR1, RPS3, RPL18, RPLP2, IQCJ-SCHIP1, CADM1, ERO1A, FSTL1, HILPDA, ADAMTS6, RPL34, RPL27A, RPS25, IFIH1, PSD3, MAD1L1, MORF4L2, SEC61G, EIF1, IER3, PFKFB4, SYT1,
WSB1, ITGA2, RPL36, CDH12, RPL37, INTS6, ZSWIM6, GNAS, ANTXR2, JUN, HS6ST3, MRPS6, PTCHD4, RUNX1, RPS8, ZNF804A, FGFR1, KCTD16, EYA1, ZNF432, FNIP1, ADM, P4HB, INHBA, AHRR
